# MCF7 EPOTHILONE A 10UM 24H

Organism: Homo sapiens
Source: Enrichr library Sciplex Drug Perturbation Signatures 2025
Set type: genes differentially expressed after treatment with a drug or compound
Resource: https://jaspar.elixir.no/

Up-regulated or higher (500):
BIRC6, ST3GAL1, SFPQ, YWHAQ, UBAP2, PLEKHA5, HNRNPF, YWHAG, BCAS4, PRICKLE2, AFF4, MMP24OS, SIPA1L1, RIOK3, POLR2L, UBE2K, KTN1, PLK2, MDM2, ARIH1, KRT80, SERPINA3, CD24, TRIM28, RNF115,
AP4E1, CDPF1, H3-3B, EIF2AK3, ATP9A, MAST2, MKNK2, DNM2, VWA8, NUFIP2, RRM2B, GLS2, ASCC3, RPS27, SS18L1, GOLPH3, GABPB1, SNX31, PAPSS2, TENT2, EEF2, DYNLL2, DGKH, BCAS3, PLEKHA7,
ZBTB46, ANK3, FCHSD2, ASAP1, SH3KBP1, GPRC5A, TNRC6A, RNF19A, CREBBP, ASH1L, UBL4A, USP32, RHPN2, ZC3H13, DPYD, EPS15L1, DNAJC5, TEX14, SLC39A11, FOXO3, MROH1, RPL35, SLCO3A1, TNFRSF12A, SCFD1,
SENP6, TSPAN15, EPCAM, MAP4K4, TIGAR, AHCYL2, ASTN2, MYO1E, UBR4, RPL37A, ARPC4-TTLL3, THADA, RIMS2, S100A11, MAP3K20, MEGF9, ENPEP, SMARCC1, MAP3K2, TNIK, CCDC6, ARHGAP10, HELZ2, EML4, PABPC1,
SYNCRIP, RSU1, WDFY3, VPS53, DNMBP, PSMD8, ATP5F1E, LYPD6, CA12, CELF1, PTEN, GNAS, WNK1, FTH1, DSCAM, GATAD2A, ANAPC10, H2AX, DTNA, KMT5B, ACTN4, RAB22A, TTC3, CXXC5, PLSCR1,
RDH11, NHS, ELF3, NAALADL2, UCP2, GNA12, ZNF217, IER3, ODR4, PSMC5, CCDC83, FEZ2, RNF216, XKR6, MKI67, ITGA2, RBM25, CCND1, HERC1, TUBB, TSGA10, FNDC3B, CYTH2, HOMER2, UBE2H,
PIK3R1, MAP4K3, EIF3H, NDUFA2, ARRB1, FBXO34, ZNFX1, UBL3, ERC2, DDX60, PPP1R13B, FUT8, RCOR1, RPL27, ATP11A, NRP1, NCOA3, VGLL4, MRPL13, RPL38, RPS6KB1, LMX1B, KDM5B, MREG, CTBP2,
HSP90AA1, RDX, GRB2, REV3L, GOLGA4, EPS8L2, VMP1, UBE2R2, LARP4B, TBC1D22A, SEPTIN9, ITSN2, GABPB2, MDGA2, OGFR, RBM47, NIBAN2, BICD2, SERINC5, MARK3, RBMX, MYH9, ZFYVE1, PLCB1, SETD7,
RAB10, SOX4, NDUFAF2, CST3, DHCR24, BBX, SSR4, UBE2E2, SETD3, PPM1E, PTPN2, CTNND2, CASK, ITPK1, XPC, EXOC6B, ADAMTS9, VPS13B, TNKS2, LSG1, MAP3K1, GPATCH2, UBE2B, ANKIB1, MB21D2,
PDLIM5, PARP14, HNRNPAB, EEF1A2, LYRM2, SYTL2, HMGN1, EZR, ARL15, PICALM, CCT5, POTEF, GSK3B, BRAF, HYOU1, ARF1, AAK1, STAT1, EIF2AK2, NSD1, PDE8A, MYL12B, ARHGAP21, PRKCE, OPHN1,
CUX1, CLSTN2, CLDN4, ROBO1, POLK, FGF13, PACS1, RPS27A, FERMT2, MAP7, H2AZ2, WWP1, PKN2, TSC22D2, COX8A, RGS6, PCGF3, RPS11, CHD4, SPTBN1, CCZ1B, MAPK6, MYCBP2, FTL, RAB3GAP1,
COL18A1, PRKCA, RNGTT, ANKRD17, ARMH4, TBC1D9, BMPR2, ACTN1, TRAF3, TOP1, HMGB1, TAX1BP1, TET2, MAPKAPK2, RAB11FIP1, DAAM1, ANXA2, WDFY2, THSD4, CDYL2, PSMD12, SMURF1, MBD5, SEC11A, OSBPL10,
OLA1, PSMD6, TBX2, ECI1, N4BP2L2, MSI2, SPAG9, CSRP1, TNPO3, NCOA6, MAP2K4, RAD9A, RC3H1, PTPRE, PSMA7, HNRNPU, MYO1D, KARS1, SPG21, EEF1D, CCDC88C, MACROD1, PRSS23, XIAP, NAV1,
LPP, RNF213, TMSB10, MBNL3, RPL23A, CKS2, SNX24, VEZF1, SLC30A6, ACTG1, LRRFIP1, USP15, HDGFL3, NOP56, BAZ1A, ABCC3, TUBB4B, PPL, LCOR, CDK8, ABCA5, N4BP3, TPX2, ISG15, ITCH,
PTPRK, MACC1, MED13, KIAA1217, NCOR2, DCAF5, ARID4B, RIGI, PRRC2C, PMP22, RPL19, VPS45, ZNF609, CRK, ENOX2, NRBP1, ATOSA, TRIO, SERP1, ASXL2, NCKAP1, H2BC5, BCL9L, TIMP3, PLK1,
CBFA2T3, INPP4B, ABTB2, NR2C2, JMJD1C, SND1, TRAPPC9, TANC2, IFIH1, HNRNPA2B1, CTTN, MGLL, H1-10, LRRFIP2, CNOT10, H2BC8, NFAT5, LOC112694756, FZR1, AEBP2, SAMD4A, PIAS1, VHL, PEAK1, CDYL,
RPS19, DDX5, ITGAV, OAS3, TMEM144, PALLD, H2AC6, CENPE, RBFOX2, CACNG4, EFNA5, TGFB2, SESN1, NOTCH2, USP3, FTSJ3, ETFA, LLGL2, RPL31, FOXJ3, FAM120A, POM121, TASOR2, SAMD9, CHLSN,
SPATS2L, FBXO11, MED13L, ALDH1A2, ZMIZ1, SP100, ALPK1, MEF2A, KIDINS220, FBXO22, SF3B2, VRK2, RNF223, BRD3, HSH2D, S100A10, MAST4, PHF20L1, NUCKS1, KRT18, FAM91A1, ITGB5, SPRED2, EGLN3, HSP90AB1,
ZFAND3, GTF2F2, PPP1R12A, SOCS4, MAPKAP1, BABAM2, APP, CERT1, HDGF, SYT12, EEIG1, TACC2, MTHFD1L, FLNA, TUBA1A, THOC2, CYRIB, STAM2, PCSK6, RBM3, RAB2A, PSMD1, MYO1B, MAP7D1, ANP32B,
FAM222B, CCNB1, MAL2, MEIS2, KMT2E, PSMD5, TSC22D1, STAU2, UBE2N, H3C4, NSMCE2, SMAD3, RTN4, DDX56, NPTN, ZNF292, P4HB, RSF1, DSTYK, VPS72, CALM1, PTK2, FBXW7, PPFIA1, DSTN

Down-regulated or lower (499):
ITGB1, CENPP, THBS1, PAN3, DHCR7, SLC11A2, RTN3, ERBB3, PRKCSH, SREBF1, SRP14, CCDC148, SYBU, CTSD, SCAI, RPL11, EYA3, BRCA2, CFDP1, RMND5B, DIDO1, DAG1, ZBTB2, RAD51B, MAP4,
PKP4, COG7, FANCA, TFRC, TUFM, RPS17, GALNT11, SCARB2, CBX4, ATP6V0E1, ZNF33A, CERS6, RPL29, SFXN2, ZSWIM5, ENO1, PLXDC2, ACSL3, POLA2, RNF168, MACO1, TRA2A, SLC7A2, PUM1, GPD2,
DDTL, BFAR, NUP107, FKBP4, SPPL2A, ST8SIA6, CPA6, TGOLN2, CEP350, EIF2S3, TRIM37, ANAPC5, RAD51C, TOP6BL, SCD, CBX5, THOC7, TENM3, SPATS2, DCDC2, GLO1, CTR9, SLC39A6, GFRA1, MPP2,
TTF2, GIPC1, KIF13A, ENSA, RPL18, GREB1L, PCYOX1, RAD18, RPL12, SACK1B, AGR2, FAM13B, SLC25A29, NFIB, RPS29, GRHL2, MAVS, BMP7, TUBD1, AGAP1, VDAC2, BSG, LARGE1, UACA, FLNB,
RNF38, TTF1, DSPP, ELAPOR1, SRPK2, PARP4, CNKSR3, PARD6B, MACROD2, RNF149, CUL5, PPDPF, ADGRV1, TACC1, GLG1, RPL6, OFD1, SASH1, BRCA1, SIPA1L3, ELP2, SLC38A1, RAPGEF1, IGFBP4, EEIG2,
MYADM, KIAA0319L, LUZP1, TMED8, SMIM14, RBL1, CANX, AHNAK, CDV3, BAG6, ASCC1, NFKB1, DNAJC1, CLASP1, PITRM1, RPS3, XPR1, HIF1A, TOPBP1, PTBP3, ZDHHC9, CD46, HSPB1, IGFBP5, BPTF,
TRIM33, NRG3, DNAJC7, MYO6, GAPDH, IQGAP1, RPL32, SARAF, MMS22L, AFF1, ZNRF3, ANKS1B, SPTSSB, NRDC, NR2F2, APEX1, NUP160, HIVEP3, RPS6KA5, HM13, STX16, CYP1B1, HERC2, SLC25A1, ZMYND8,
ADCY1, FGF12, SLC44A1, CCDC125, MARF1, TMEM245, SLC38A2, SLC4A10, TMEM150C, IL17RA, KDM3B, CNTRL, RPN1, PLEKHA6, UBA2, TNK2, MAPK9, PRRC2B, CENPB, SHISA9, CDH15, AP2M1, IGF1R, MYO5C, LRBA,
BRIP1, GLE1, CD9, TXNIP, MPHOSPH9, OPA3, AKR1A1, ITPRID2, ZFC3H1, CEP128, TNRC18, ADIPOR2, TMED10, PTGFRN, DLC1, TOP2A, MAGI3, PKIB, RNF34, XRCC6, RPS2, UGDH, ZMYM2, EVL, ATAD2,
ITPKC, ABHD2, ARMC9, NCAPG2, PLCB4, TMPO, XBP1, ARHGAP11B, LMBR1, HACD3, MICAL3, RABEP1, IBTK, TRPS1, GON4L, PCED1B, SIDT1, QRICH1, MEIS1, GSTCD, SMC1A, PSMB5, KCTD3, HOOK2, ATP1A4,
FBP1, YY1AP1, RBBP7, EMP2, IMMP2L, PRPF6, AP2S1, IRS1, NRCAM, COX6C, ANO10, TMCC1, GNGT1, ANLN, ABCC5, XPO5, RPRD2, RPL30, BRI3BP, THRAP3, TEX10, RACK1, ATXN1, CKAP4, ALCAM,
PDXK, PBRM1, BMPR1B, CYFIP1, ATP6V0A2, NEDD4L, EZH2, NBPF14, ARB2A, SULF2, CDKAL1, GALNT10, ZFHX3, NRIP1, MACF1, RNF24, WEE1, VAV3, CENPK, MDN1, COG5, NDUFS1, ARHGAP24, SLC24A3, PTPN14,
SDCCAG8, HDAC8, TOM1L1, DDAH1, FOXP1, NKTR, NUP205, SAFB, SNW1, KDM2B, DCPH1, TPI1, PSMB7, MTSS1, PARK7, WDR73, SUMF1, PTPRG, DOCK7, SKA2, IDH2, CTNNA1, RPS7, LRP1B, AKAP11,
PHACTR2, PRKDC, ITGB4, YWHAB, WWOX, DCAF7, VSIG10, ARID4A, PMEPA1, NEO1, PATJ, AUTS2, KCNK1, CSE1L, PDPR, ZNF398, STC2, MBOAT7, RAB11FIP3, AMZ1, CCDC171, CADPS2, XRCC5, SCAMP2, IDI1,
LRIG1, TFDP2, UPF2, DNAJC22, IFI6, RPL10A, ZNRF1, LDLR, PDIA4, PCM1, SLC35E1, NT5C2, PFKP, RAB31, TOP2B, MIS18BP1, CSDE1, SPIDR, TARBP1, SDK1, CALR, ST6GALNAC2, RPS6, TMEM135, CTNNBIP1,
BRK1, KPNA2, LRP10, MUC1, RABEP2, UQCRC1, PCDH7, FOS, TMPRSS4, ERBB4, ZNF804B, CHD8, HEATR6, MAP3K5, SRSF4, CENPN, TMBIM6, JARID2, TMEM63A, ARSG, OSBPL1A, ADAM15, ZNF839, NXNL2, UBR2,
ARF3, HSP90B1, PIGM, EIF2AK1, NPNT, CKAP5, PARN, AVL9, EYA2, KRT8, WDHD1, TIAL1, CELSR2, CD44, HUWE1, SLC30A5, RNF130, SYNE2, WSB1, ELOVL6, ERP44, RPS8, PARD3, YIPF5, SRSF10,
SLC29A2, YLPM1, NBEAL1, SLC4A7, PDZRN3, BBS4, ZNF638, RPL27A, IGSF3, PIGU, TM7SF3, RMI1, DIAPH3, PFDN4, LPCAT1, SEMA3C, FDFT1, EXOC4, FANCI, AREG, INO80, SCUBE2, GPC6, OSBPL9, AGR3,
RASSF8, PARD3B, RFWD3, ATXN3, STARD13, LGALS3BP, MALRD1, RAI1, TPM3, GREB1, TCF7L2, RPL34, UGGT1, NSD3, CNPY3, ATG10, PSEN1, NHSL1, SMYD3, SPTBN2, SMCHD1, CCSER1, ESR1, CBFB, RMND1,
RABGAP1, SNX5, FHIP1A, FBXL17, SLC25A36, ADAMTS19, RPRD1A, SLC9A2, NSD2, RBM6, FBXL20, GNB5, LMNA, CDK5RAP2, STK24, GATAD2B, HAT1, AP3B1, SHROOM3, ARL6IP1, GATA3, SSR2, PRELID2, CLDN3
